Set: CPC019 HA1E 6H-BRD-K43682718-10.0
Species: Homo sapiens
Database: Enrichr library LINCS L1000 Chem Pert
Set type: genes differentially expressed after treatment with a drug or compound
Resource: https://clue.io/

Up-regulated or higher (45):
ACHE, ACOX1, AGPAT1, APMAP, AURKA, CACNA1G, CD33, CNDP2, CRELD2, DCUN1D4, DNAH3, DNAI2, DSN1, DTNA, DUSP7, ECPAS, ESR1, FASTKD5, FPGS, FRMPD1, GNB5, GPC4, HAVCR1, HBB, HTRA1,
IL13RA1, IL27RA, ITGA2B, KIAA0319L, LPCAT4, LSM14A, MAGI1, MARS1, MVB12B, NCAPD2, NFATC3, NFIB, NPRL3, NT5C, NTRK2, PGGT1B, PLEKHH3, PRPF4, TANK, ZNF821

Down-regulated or lower (29):
AFF1 AOC4P APEH BABAM2 CACNB1 CACYBP CCR9 CD7 CDK5RAP3 CFLAR CRYZ CSNK1A1 DIAPH2-AS1 DUSP4 ELAC2 FLOT1 FMO2 FUT6 GP2 HNRNPL INTS9 KDM3A LINC01565 MELK NALF2
NFE2L2 PHKG2 TMEM258 TP53BP2
